Set: CPC006 MDST8 6H-BRD-K49371609-0.09
Species: Homo sapiens
Database: Enrichr library LINCS L1000 Chem Pert
Set type: genes differentially expressed after treatment with a drug or compound
Resource: https://clue.io/

Up-regulated or higher (105):
ABCE1, ADA, AGER, AHCYL2, ALPK1, AMDHD2, ANXA7, APAF1, APOA1, APOE, ARIH1, ASAP2, ASPH, ATAD2, ATG3, ATP2A3, ATP5PO, ATP6V0A1, C3orf18, CCR1, CD80, CEP57, CEP76, CHGA, CLDN18,
CLTB, CNOT7, COPZ1, CTNNA1, CYP51A1, DCAF11, DECR2, DMWD, DPF2, EPOR, EPS8L1, EPS8L2, ERAL1, ERBIN, ETAA1, ETV5, FAS, FERMT2, FGFR3, G3BP2, GRIP2, HSPG2, HUNK, ICAM2, IDH2,
IFT81, IL13RA1, INPP4B, INPP5D, ITGA2B, ITGB5, ITIH3, KBTBD11, KCNJ5, KIF22, LMF2, MBNL1, MFNG, MLN, MTCL2, MTMR1, MVP, NFKBIE, NOS2, NPHS1, NPM1, NPM3, NR2E3, NR3C1, NR3C2,
NTRK2, NUPR1, PAX8, PPAN, PRPF18, PTMA, PTPN22, PVR, RAB11A, RETREG2, RPAIN, SEC22B, SEC63, SEPTIN6, SLC14A2, SLC27A3, SLC66A2, STUM, SYNRG, TANK, TBC1D1, TDRD3, TEDC2, TFPI, TMPRSS3,
YWHAH-AS1, ZWILCH, ZWINT, ZXDB, ZXDC

Down-regulated or lower (104):
- AARSD1 (alanyl-tRNA synthetase domain containing 1)
- ABCB8 (ATP binding cassette subfamily B member 8)
- ABR (ABR activator of RhoGEF and GTPase)
- ACAA1 (acetyl-CoA acyltransferase 1)
- AICDA (activation induced cytidine deaminase)
- AJAP1 (adherens junctions associated protein 1)
- ANKHD1 (ankyrin repeat and KH domain containing 1)
- ANKLE2 (ankyrin repeat and LEM domain containing 2)
- ANO10 (anoctamin 10)
- APOBEC3G (apolipoprotein B mRNA editing enzyme catalytic subunit 3G)
- AQP1 (aquaporin 1 (Colton blood group))
- ARHGAP33 (Rho GTPase activating protein 33)
- ARHGDIA (Rho GDP dissociation inhibitor alpha)
- ARL1 (ARF like GTPase 1)
- ARMCX2 (armadillo repeat containing X-linked 2)
- ASAH1 (N-acylsphingosine amidohydrolase 1)
- ATXN7L1 (ataxin 7 like 1)
- BABAM2 (BRISC and BRCA1 A complex member 2)
- BECN1 (beclin 1)
- BLVRA (biliverdin reductase A)
- BNC2 (basonuclin zinc finger protein 2)
- BRINP2 (BMP/retinoic acid inducible neural specific 2)
- BSPRY (B-box and SPRY domain containing)
- CA1 (carbonic anhydrase 1)
- CACNB2 (calcium voltage-gated channel auxiliary subunit beta 2)
- CACNB3 (calcium voltage-gated channel auxiliary subunit beta 3)
- CASKIN2 (CASK interacting protein 2)
- CBFB (core-binding factor subunit beta)
- CCDC40 (coiled-coil domain 40 molecular ruler complex subunit)
- CCHCR1 (coiled-coil alpha-helical rod protein 1)
- CCL5 (C-C motif chemokine ligand 5)
- CCR9 (C-C motif chemokine receptor 9)
- CDK11A (cyclin dependent kinase 11A)
- CENPC (centromere protein C)
- CEP170 (centrosomal protein 170)
- CEP57 (centrosomal protein 57)
- CHD7 (chromodomain helicase DNA binding protein 7)
- CHI3L1 (chitinase 3 like 1)
- CHIC2 (cysteine rich hydrophobic domain 2)
- CHM (CHM Rab escort protein)
- CHMP6 (charged multivesicular body protein 6)
- CHRNA5 (cholinergic receptor nicotinic alpha 5 subunit)
- CHTOP (chromatin target of PRMT1)
- CNOT4 (CCR4-NOT transcription complex subunit 4)
- CSRP1 (cysteine and glycine rich protein 1)
- CUL9 (cullin 9)
- CUX2 (cut like homeobox 2)
- CXCR1 (C-X-C motif chemokine receptor 1)
- CYP4B1 (cytochrome P450 family 4 subfamily B member 1)
- DMAC2L (distal membrane arm assembly component 2 like)
- DNAAF2 (dynein axonemal assembly factor 2)
- DSCC1 (DNA replication and sister chromatid cohesion 1)
- DSN1 (DSN1 component of MIS12 kinetochore complex)
- DYNLL1 (dynein light chain LC8-type 1)
- EML3 (EMAP like 3)
- FGF18 (fibroblast growth factor 18)
- FKBP4 (FKBP prolyl isomerase 4)
- FOXO4 (forkhead box O4)
- FSD1 (fibronectin type III and SPRY domain containing 1)
- GAPDH (glyceraldehyde-3-phosphate dehydrogenase)
- GHRHR (growth hormone releasing hormone receptor)
- GNPDA1 (glucosamine-6-phosphate deaminase 1)
- GPC4 (glypican 4)
- HBB (hemoglobin subunit beta)
- HEG1 (heart development protein with EGF like domains 1)
- HIF1AN (hypoxia inducible factor 1 subunit alpha inhibitor)
- HSPH1 (heat shock protein family H (Hsp110) member 1)
- IGF1R (insulin like growth factor 1 receptor)
- IGHM (immunoglobulin heavy constant mu)
- IL1B (interleukin 1 beta)
- INPP1 (inositol polyphosphate-1-phosphatase)
- IQGAP1 (IQ motif containing GTPase activating protein 1)
- ITGB3BP (integrin subunit beta 3 binding protein)
- KHDC4 (KH domain containing 4, pre-mRNA splicing factor)
- KIF2C (kinesin family member 2C)
- KSR1 (kinase suppressor of ras 1)
- LYRM1 (LYR motif containing 1)
- MAP2K5 (mitogen-activated protein kinase kinase 5)
- MBOAT7 (membrane bound acylglycerophosphatidylinositol O-acyltransferase MBOAT7)
- MELK (maternal embryonic leucine zipper kinase)
- MOK (MOK protein kinase)
- NOSIP (nitric oxide synthase interacting protein)
- NRIP1 (nuclear receptor interacting protein 1)
- NUP93 (nucleoporin 93)
- PPP2R5D (protein phosphatase 2 regulatory subunit B'delta)
- PSIP1 (PC4 and SRSF1 interacting protein 1)
- PSMD2 (proteasome 26S subunit ubiquitin receptor, non-ATPase 2)
- PTK2B (protein tyrosine kinase 2 beta)
- RAD9A (RAD9 checkpoint clamp component A)
- RALA (RAS like proto-oncogene A)
- RNH1 (ribonuclease/angiogenin inhibitor 1)
- SLCO5A1 (solute carrier organic anion transporter family member 5A1)
- SORBS3 (sorbin and SH3 domain containing 3)
- SPAG7 (sperm associated antigen 7)
- STAT5B (signal transducer and activator of transcription 5B)
- STK25 (serine/threonine kinase 25)
- STUB1 (STIP1 homology and U-box containing protein 1)
- TBPL1 (TATA-box binding protein like 1)
- TCF20 (transcription factor 20)
- TWF2 (twinfilin actin binding protein 2)
- UBR7 (ubiquitin protein ligase E3 component n-recognin 7)
- XPNPEP3 (X-prolyl aminopeptidase 3)
- ZNF318 (zinc finger protein 318)
- ZNF586 (zinc finger protein 586)
